Set: CPC016 NEU 24H-pivmecillinam hydrochloride-10.0
Species: Homo sapiens
Database: Enrichr library LINCS L1000 Chem Pert
Set type: genes differentially expressed after treatment with a drug or compound
Resource: https://clue.io/

Up-regulated or higher (76):
AAGAB, ABCC8, ADAMTS8, ALDOC, APC2, APEH, ARHGAP28, ASAP2, BBS4, BMP15, CA14, CACNB2, CALHM2, CD3G, CD4, CENPS, CEP290, CEP97, CNOT3, CTBP2, CTSL, DDX60, DUOX2, ESR1, GNAT1,
GPD2, GPR65, IGKC, INHBE, ISG20, ISYNA1, ITGA2B, ITGB2, JMJD7, KAT7, KCNK10, KHDRBS3, KLK10, KRT84, MMP1, NCKAP1, NET1, NQO2, NRG1, NRTN, PLP1, PLS3, PLSCR2, PODNL1, PODXL,
POLR3F, PPP2R3B, PPP2R5B, PRY, RABGAP1, RHOV, RIMS2, RNASEH2A, RPL31, SFN, SGF29, SLC29A1, SLC38A6, SPINK2, SQLE, SRC, SRPK3, STUM, YWHAE, ZNF395, ZNF839, ZNF93, ZNHIT1, ZNRF4, ZPBP,
ZRSR2

Down-regulated or lower (28):
- ADGRE5 (adhesion G protein-coupled receptor E5)
- AGPAT3 (1-acylglycerol-3-phosphate O-acyltransferase 3)
- AGPAT4 (1-acylglycerol-3-phosphate O-acyltransferase 4)
- APOC4 (apolipoprotein C4)
- ARF4 (ARF GTPase 4)
- ASGR2 (asialoglycoprotein receptor 2)
- B3GALT2 (beta-1,3-galactosyltransferase 2)
- BASP1 (brain abundant membrane attached signal protein 1)
- CDK2 (cyclin dependent kinase 2)
- CIB2 (calcium and integrin binding family member 2)
- CLDN18 (claudin 18)
- CNOT6 (CCR4-NOT transcription complex subunit 6)
- CRIPT (CXXC repeat containing interactor of PDZ3 domain)
- DKK3 (dickkopf Wnt signaling pathway inhibitor 3)
- DOCK2 (dedicator of cytokinesis 2)
- EAF2 (ELL associated factor 2)
- FTSJ1 (FtsJ RNA 2'-O-methyltransferase 1)
- HMBS (hydroxymethylbilane synthase)
- HSPA1A (heat shock protein family A (Hsp70) member 1A)
- KIR3DL1 (killer cell immunoglobulin like receptor, three Ig domains and long cytoplasmic tail 1)
- KRT31 (keratin 31)
- PPWD1 (peptidylprolyl isomerase domain and WD repeat containing 1)
- PRKCD (protein kinase C delta)
- PRKX (protein kinase cAMP-dependent X-linked catalytic subunit)
- PRR16 (proline rich 16)
- RFNG (RFNG O-fucosylpeptide 3-beta-N-acetylglucosaminyltransferase)
- RRP1B (ribosomal RNA processing 1B)
- VAMP1 (vesicle associated membrane protein 1)
